Set: LJP005 PC3 24H-NVP-AUY922-10
Species: Homo sapiens
Database: Enrichr library LINCS L1000 Chem Pert
Set type: genes differentially expressed after treatment with a drug or compound
Resource: https://clue.io/

Up-regulated or higher (64):
- ABCC4 (ATP binding cassette subfamily C member 4 (PEL blood group))
- ADGRG2 (adhesion G protein-coupled receptor G2)
- AGR2 (anterior gradient 2, protein disulphide isomerase family member)
- AGTR1 (angiotensin II receptor type 1)
- AUTS2 (activator of transcription and developmental regulator AUTS2)
- BEX1 (brain expressed X-linked 1)
- C2CD2 (C2 calcium dependent domain containing 2)
- CCNB1IP1 (cyclin B1 interacting protein 1)
- CD24 (CD24 molecule)
- CD52 (CD52 molecule)
- CD55 (CD55 molecule (Cromer blood group))
- CLIC5 (CLIC family member 5)
- COL4A3 (collagen type IV alpha 3 chain)
- COL5A1 (collagen type V alpha 1 chain)
- CRABP2 (cellular retinoic acid binding protein 2)
- CREB3L2 (cAMP responsive element binding protein 3 like 2)
- CTH (cystathionine gamma-lyase)
- DDIT4 (DNA damage inducible transcript 4)
- DNAJB1 (DnaJ heat shock protein family (Hsp40) member B1)
- DNAJC6 (DnaJ heat shock protein family (Hsp40) member C6)
- DPYD (dihydropyrimidine dehydrogenase)
- DSG2 (desmoglein 2)
- ESR1 (estrogen receptor 1)
- ETS2 (ETS proto-oncogene 2, transcription factor)
- FBLN1 (fibulin 1)
- FLRT2 (fibronectin leucine rich transmembrane protein 2)
- FXR1 (FMR1 autosomal homolog 1)
- GABARAPL1 (GABA type A receptor associated protein like 1)
- GHR (growth hormone receptor)
- GPRC5A (G protein-coupled receptor class C group 5 member A)
- GREB1 (growth regulating estrogen receptor binding 1)
- HERPUD1 (homocysteine inducible ER protein with ubiquitin like domain 1)
- HMGCR (3-hydroxy-3-methylglutaryl-CoA reductase)
- HSP90AB1 (heat shock protein 90 alpha family class B member 1)
- HSPA1A (heat shock protein family A (Hsp70) member 1A)
- HSPA6 (heat shock protein family A (Hsp70) member 6)
- HSPA8 (heat shock protein family A (Hsp70) member 8)
- HSPD1 (heat shock protein family D (Hsp60) member 1)
- HSPH1 (heat shock protein family H (Hsp110) member 1)
- ICAM1 (intercellular adhesion molecule 1)
- IRS2 (insulin receptor substrate 2)
- KLHDC10 (kelch domain containing 10)
- LEPR (leptin receptor)
- LGALS3BP (galectin 3 binding protein)
- LY6E (lymphocyte antigen 6 family member E)
- ME2 (malic enzyme 2)
- MFAP5 (microfibril associated protein 5)
- NPTX2 (neuronal pentraxin 2)
- NR4A2 (nuclear receptor subfamily 4 group A member 2)
- P3H2 (prolyl 3-hydroxylase 2)
- P4HA2 (prolyl 4-hydroxylase subunit alpha 2)
- PAPSS2 (3'-phosphoadenosine 5'-phosphosulfate synthase 2)
- PSAT1 (phosphoserine aminotransferase 1)
- SCGB2A1 (secretoglobin family 2A member 1)
- SFTPC (surfactant protein C)
- SIK1 (salt inducible kinase 1)
- SLC39A8 (solute carrier family 39 member 8)
- SLPI (secretory leukocyte peptidase inhibitor)
- SYT1 (synaptotagmin 1)
- TLE4 (TLE family member 4, transcriptional corepressor)
- TPBG (trophoblast glycoprotein)
- UGCG (UDP-glucose ceramide glucosyltransferase)
- UTP14C (UTP14C small subunit processome component)
- ZNF516 (zinc finger protein 516)

Down-regulated or lower (55):
- AK4 (adenylate kinase 4)
- AKAP12 (A-kinase anchoring protein 12)
- ALDH1A3 (aldehyde dehydrogenase 1 family member A3)
- AMDHD2 (amidohydrolase domain containing 2)
- ANPEP (alanyl aminopeptidase, membrane)
- ASF1B (anti-silencing function 1B histone chaperone)
- BNIP3 (BCL2 interacting protein 3)
- CA2 (carbonic anhydrase 2)
- CCNE2 (cyclin E2)
- CD74 (CD74 molecule)
- CD9 (CD9 molecule)
- CDC7 (cell division cycle 7)
- CKLF (chemokine like factor)
- CTSC (cathepsin C)
- CXCL14 (C-X-C motif chemokine ligand 14)
- CXCL8 (C-X-C motif chemokine ligand 8)
- DDB2 (damage specific DNA binding protein 2)
- DDX3Y (DEAD-box helicase 3 Y-linked)
- DHRS2 (dehydrogenase/reductase 2)
- EGLN3 (egl-9 family hypoxia inducible factor 3)
- EIF1AY (eukaryotic translation initiation factor 1A Y-linked)
- ENO2 (enolase 2)
- ETV1 (ETS variant transcription factor 1)
- FABP7 (fatty acid binding protein 7)
- H1-0 (H1.0 linker histone)
- H4C3 (H4 clustered histone 3)
- HLA-DQA1 (major histocompatibility complex, class II, DQ alpha 1)
- HLA-DQB1 (major histocompatibility complex, class II, DQ beta 1)
- HLA-DRA (major histocompatibility complex, class II, DR alpha)
- HMGA2 (high mobility group AT-hook 2)
- HNMT (histamine N-methyltransferase)
- IER2 (immediate early response 2)
- IER3 (immediate early response 3)
- IKBKE (inhibitor of nuclear factor kappa B kinase subunit epsilon)
- IL17RB (interleukin 17 receptor B)
- IL1B (interleukin 1 beta)
- LAMA3 (laminin subunit alpha 3)
- LYZ (lysozyme)
- MCM6 (minichromosome maintenance complex component 6)
- MMP1 (matrix metallopeptidase 1)
- MRPL57 (mitochondrial ribosomal protein L57)
- MYBL2 (MYB proto-oncogene like 2)
- NES (nestin)
- NIT1 (nitrilase 1)
- NQO1 (NAD(P)H quinone dehydrogenase 1)
- NRP1 (neuropilin 1)
- PHLDA1 (pleckstrin homology like domain family A member 1)
- PHYH (phytanoyl-CoA 2-hydroxylase)
- PLAU (plasminogen activator, urokinase)
- PLEKHJ1 (pleckstrin homology domain containing J1)
- POLE2 (DNA polymerase epsilon 2, accessory subunit)
- PRIM1 (DNA primase subunit 1)
- REG1A (regenerating family member 1 alpha)
- SAC3D1 (SAC3 domain containing 1)
- TUBB2A (tubulin beta 2A class IIa)
